Organism: Homo sapiens
Source: Harmonizome dataset CMAP Signatures of Differentially Expressed Genes for Small Molecules
Set type: small molecule perturbation
Association: gene-small molecule associations by differential expression of gene following small molecule perturbation
Measurement: gene expression by microarray

Increased expression (98):
ACOX2 ADAM23 AGGF1 AHI1 AJAP1 AK1 ALOXE3 AMPD3 ANP32A-IT1 APBA1 APOE AQP3 ARHGEF1 BCL2L10 BCL3 C1QB CAPN10 CCDC85C CES3 CLCN7 CNPY4 CORO2B CSF1R CSNK1E DOK2
DPF1 EFNB3 EGFL7 EHD1 ELK1 EPHA1 EPHX2 EXD3 FLJ42627 FOLR1 FSTL3 FZD10 GMPR GPM6B GPR137 HIRA HOMER3 HSF1 IDUA ING2 IQSEC2 IRF6 JAK3 KCNN4 KLHL22
KLHL25 KMT2A LAIR2 LAMC2 LIN7A LOC157562 LYL1 MCAM MFAP3L MRPL41 MRTFA MTA1 OPA3 OSGIN1 PACS1 PCDHA5 PCNX1 PIP5K1A PLA2G6 PLEKHO2 RABEP2 RETREG1 RNF122 RPS6KA6 RSU1
S100A2 SFI1 SH3GL3 SIDT2 SIRT5 SLC24A1 SLC7A8 SYMPK TBL1Y TCP11L1 TGFBR1 THAP3 TLR5 TMEFF1 TNFAIP1 UBOX5 VIPR1 WDFY3 WIZ ZER1 ZIM2 ZNF362 ZNF783

Decreased expression (98):
- ABHD14A (abhydrolase domain containing 14A)
- ACADSB (acyl-CoA dehydrogenase short/branched chain)
- ALOX12 (arachidonate 12-lipoxygenase, 12S type)
- ALOX15 (arachidonate 15-lipoxygenase)
- AMT (aminomethyltransferase)
- BAHCC1 (BAH domain and coiled-coil containing 1)
- BCAS1 (brain enriched myelin associated protein 1)
- BIRC3 (baculoviral IAP repeat containing 3)
- BMERB1 (bMERB domain containing 1)
- BMP15 (bone morphogenetic protein 15)
- CDH10 (cadherin 10)
- CRYBG3 (crystallin beta-gamma domain containing 3)
- CTDP1 (CTD phosphatase 1)
- CYP2B7P (cytochrome P450 family 2 subfamily B member 7, pseudogene)
- DAGLA (diacylglycerol lipase alpha)
- DENND5B (DENN domain containing 5B)
- DFFB (DNA fragmentation factor subunit beta)
- DGKE (diacylglycerol kinase epsilon)
- DNMT3A (DNA methyltransferase 3 alpha)
- DRD1 (dopamine receptor D1)
- EFNA3 (ephrin A3)
- ELOA2 (elongin A2)
- ENTPD7 (ectonucleoside triphosphate diphosphohydrolase 7)
- ERMAP (erythroblast membrane associated protein (Scianna blood group))
- EVPL (envoplakin)
- FBXL2 (F-box and leucine rich repeat protein 2)
- FOXN2 (forkhead box N2)
- FRS2 (fibroblast growth factor receptor substrate 2)
- GABRB2 (gamma-aminobutyric acid type A receptor subunit beta2)
- GALK1 (galactokinase 1)
- GNA13 (G protein subunit alpha 13)
- GNAT2 (G protein subunit alpha transducin 2)
- GPATCH2L (G-patch domain containing 2 like)
- GSTCD (glutathione S-transferase C-terminal domain containing)
- HDAC5 (histone deacetylase 5)
- HEMK2 (HemK methyltransferase 2, ETF1 glutamine and histone H4 lysine)
- IFI27 (interferon alpha inducible protein 27)
- IFI35 (interferon induced protein 35)
- IFI6 (interferon alpha inducible protein 6)
- INO80D (INO80 complex subunit D)
- IRF9 (interferon regulatory factor 9)
- KCNMB3 (potassium calcium-activated channel subfamily M regulatory beta subunit 3)
- KLF3 (KLF transcription factor 3)
- KRT24 (keratin 24)
- LRP2 (LDL receptor related protein 2)
- LRRC61 (leucine rich repeat containing 61)
- LTC4S (leukotriene C4 synthase)
- LZTS3 (leucine zipper tumor suppressor family member 3)
- MCTP1 (multiple C2 and transmembrane domain containing 1)
- MED9 (mediator complex subunit 9)
- METTL16 (methyltransferase 16, RNA N6-adenosine)
- MFAP2 (microfibril associated protein 2)
- NALF1 (NALCN channel auxiliary factor 1)
- NIPSNAP3B (nipsnap homolog 3B)
- OAS3 (2'-5'-oligoadenylate synthetase 3)
- OR7E47P (olfactory receptor family 7 subfamily E member 47 pseudogene)
- OSMR (oncostatin M receptor)
- OVOL1 (ovo like transcriptional repressor 1)
- PDK1 (pyruvate dehydrogenase kinase 1)
- PHEX (phosphate regulating endopeptidase X-linked)
- PLA2G4C (phospholipase A2 group IVC)
- PLCD1 (phospholipase C delta 1)
- PLD3 (phospholipase D family member 3)
- PLEKHA6 (pleckstrin homology domain containing A6)
- PMCH (pro-melanin concentrating hormone)
- RCAN3 (regulator of calcineurin 3)
- RIGI (RNA sensor RIG-I)
- SCGB2A2 (secretoglobin family 2A member 2)
- SCML2 (Scm polycomb group protein like 2)
- SIX1 (SIX homeobox 1)
- SLC41A3 (solute carrier family 41 member 3)
- SLC67A1-AS (SLC67A1 antisense RNA)
- SPIDR (scaffold protein involved in DNA repair)
- SPSB1 (splA/ryanodine receptor domain and SOCS box containing 1)
- TAF15 (TATA-box binding protein associated factor 15)
- TCHH (trichohyalin)
- TCTN1 (tectonic family member 1)
- TMEM242 (transmembrane protein 242)
- TSPYL2 (TSPY like 2)
- TWF2 (twinfilin actin binding protein 2)
- UCN (urocortin)
- UPK3B (uroplakin 3B)
- VASH1 (vasohibin 1)
- VASH2 (vasohibin 2)
- VLDLR (very low density lipoprotein receptor)
- VPS9D1 (VPS9 domain containing 1)
- WFDC2 (WAP four-disulfide core domain 2)
- XYLT2 (xylosyltransferase 2)
- ZBTB22 (zinc finger and BTB domain containing 22)
- ZBTB44 (zinc finger and BTB domain containing 44)
- ZDHHC14 (zDHHC palmitoyltransferase 14)
- ZFP69B (ZFP69 zinc finger protein B)
- ZNF16 (zinc finger protein 16)
- ZNF428 (zinc finger protein 428)
- ZNF442 (zinc finger protein 442)
- ZNF573 (zinc finger protein 573)
- ZNF639 (zinc finger protein 639)
- ZNF668 (zinc finger protein 668)

Set: methyldopate-4986
